# Canagliflozin_HS-578T

Organism: Homo sapiens
Source: Harmonizome dataset Tahoe Therapeutics Tahoe 100M Perturbation Atlas
Set type: drug perturbation
Association: gene-drug perturbation associations by differential expression of gene following drug perturbation
Measurement: gene expression by RNA-seq

Canagliflozin perturbation in HS-578T cell line (Tahoe Therapeutics)

Increased expression (100):
MYH9 SERPINE1 COL6A3 EXT1 FN1 MT2A ITGA2 SMAD3 MSN PLOD2 FNDC3B CLIC4 PRELID2 KLF7 IGFBP3 CDH13 VPS13B ATP13A3 FAT1 PPFIBP1 LAMC1 MAP4K4 ST3GAL1 GBE1 ANTXR2
ARRDC3 RERE MICAL2 PSD3 HIVEP2 MTSS1 SHB PDE10A CXCL8 HAS2 MACF1 NAV1 VMP1 DPYSL3 DOCK5 TOP2A LPP PTK2 PDLIM5 PABPC1 PLEC ITGA5 STC1 ADAM12 HNRNPA1
HNRNPA2B1 FLNA LTBP1 NR3C1 RICTOR PSME4 HMGA2 PPP3CA MKI67 LHFPL2 ALCAM IMMP2L ATXN1 YEATS2 WWTR1 KIAA1217 AMOTL1 BCAR3 AXL SQLE VEGFC KIRREL3 VEGFA PICALM SEMA3C
GRB10 ERRFI1 MBNL1 RBMS3 GLIS3 ACTN4 RPL3 UAP1 KLF12 NFE2L1 TMF1 DPYD ACTR3 EIF2AK2 GAPDH CEMIP SLC4A7 TBC1D23 SRRM2 COL4A1 SIPA1L3 ARFGEF1 INHBA CKAP5 LOXL2

Decreased expression (100):
- HSPA5 (heat shock protein family A (Hsp70) member 5)
- HSP90B1 (heat shock protein 90 beta family member 1)
- VIM (vimentin)
- CANX (calnexin)
- COL1A1 (collagen type I alpha 1 chain)
- NDRG1 (N-myc downstream regulated 1)
- TIMP3 (TIMP metallopeptidase inhibitor 3)
- IER3 (immediate early response 3)
- CADM1 (cell adhesion molecule 1)
- RPL35A (ribosomal protein L35a)
- TMSB10 (thymosin beta 10)
- PTMA (prothymosin alpha)
- FTL (ferritin light chain)
- COL1A2 (collagen type I alpha 2 chain)
- MTDH (metadherin)
- LMAN1 (lectin, mannose binding 1)
- SLC39A14 (solute carrier family 39 member 14)
- FTH1 (ferritin heavy chain 1)
- LIMS1 (LIM zinc finger domain containing 1)
- MARCKS (myristoylated alanine rich protein kinase C substrate)
- P4HB (prolyl 4-hydroxylase subunit beta)
- PDIA3 (protein disulfide isomerase family A member 3)
- COL3A1 (collagen type III alpha 1 chain)
- AHNAK (AHNAK nucleoprotein)
- SQSTM1 (sequestosome 1)
- ACTG1 (actin gamma 1)
- SPARC (secreted protein acidic and cysteine rich)
- HLA-B (major histocompatibility complex, class I, B)
- LGALS1 (galectin 1)
- ERO1A (endoplasmic reticulum oxidoreductase 1 alpha)
- GARS1 (glycyl-tRNA synthetase 1)
- HDLBP (high density lipoprotein binding protein)
- YWHAZ (tyrosine 3-monooxygenase/tryptophan 5-monooxygenase activation protein zeta)
- FGFR1 (fibroblast growth factor receptor 1)
- SERPINE2 (serpin family E member 2)
- RPS8 (ribosomal protein S8)
- KPNB1 (karyopherin subunit beta 1)
- HSP90AB1 (heat shock protein 90 alpha family class B member 1)
- SEPTIN7 (septin 7)
- TMEM263 (transmembrane protein 263)
- RAB2A (RAB2A, member RAS oncogene family)
- ARL4C (ARF like GTPase 4C)
- MATR3 (matrin 3)
- DPYSL2 (dihydropyrimidinase like 2)
- IARS1 (isoleucyl-tRNA synthetase 1)
- FAM162A (family with sequence similarity 162 member A)
- TGFBI (transforming growth factor beta induced)
- MAP4 (microtubule associated protein 4)
- LOC112694756 (uncharaterized LOC112694756)
- P4HA2 (prolyl 4-hydroxylase subunit alpha 2)
- GNB1 (G protein subunit beta 1)
- VDAC1 (voltage dependent anion channel 1)
- FBN1 (fibrillin 1)
- ANXA2 (annexin A2)
- S100A6 (S100 calcium binding protein A6)
- RPL34 (ribosomal protein L34)
- TMEM158 (transmembrane protein 158)
- PJA2 (praja ring finger ubiquitin ligase 2)
- TRAM1 (translocation associated membrane protein 1)
- RPS24 (ribosomal protein S24)
- RTN3 (reticulon 3)
- SP100 (SP100 nuclear body protein)
- COPB2 (coat protein complex I subunit beta 2)
- TPM4 (tropomyosin 4)
- HIP1 (huntingtin interacting protein 1)
- PDIA4 (protein disulfide isomerase family A member 4)
- CALR (calreticulin)
- SLC25A36 (solute carrier family 25 member 36)
- GNAS (GNAS complex locus)
- SRP72 (signal recognition particle 72)
- PFKFB4 (6-phosphofructo-2-kinase/fructose-2,6-biphosphatase 4)
- PRRC1 (proline rich coiled-coil 1)
- COL6A1 (collagen type VI alpha 1 chain)
- GNL3 (G protein nucleolar 3)
- DDX17 (DEAD-box helicase 17)
- RPLP1 (ribosomal protein lateral stalk subunit P1)
- TTC3 (tetratricopeptide repeat domain 3)
- HELZ (helicase with zinc finger)
- TAX1BP1 (Tax1 binding protein 1)
- RAD21 (RAD21 cohesin complex component)
- RYBP (RING1 and YY1 binding protein)
- HMGB1 (high mobility group box 1)
- ARFGAP3 (ARF GTPase activating protein 3)
- PXDN (peroxidasin)
- TMED9 (transmembrane p24 trafficking protein 9)
- MXI1 (MAX interactor 1, dimerization protein)
- CAVIN1 (caveolae associated protein 1)
- RPL12 (ribosomal protein L12)
- TFG (trafficking from ER to golgi regulator)
- QKI (QKI, KH domain containing RNA binding)
- BZW1 (basic leucine zipper and W2 domains 1)
- PNRC1 (proline rich nuclear receptor coactivator 1)
- OXR1 (oxidation resistance 1)
- ABI3BP (ABI family member 3 binding protein)
- KCTD9 (potassium channel tetramerization domain containing 9)
- GOLGB1 (golgin B1)
- NAMPT (nicotinamide phosphoribosyltransferase)
- GFPT1 (glutamine--fructose-6-phosphate transaminase 1)
- ERC2 (ELKS/RAB6-interacting/CAST family member 2)
- RPS6 (ribosomal protein S6)
